Gene set: Hras Selective cardiac induced overexpression of the gene for in fema mouse GSE3530 sample 988
Species: Mus musculus
Database: Enrichr library Gene Perturbations from GEO
Study: GSE3530
Set type: genes differentially expressed after knockdown, knockout, mutation or overexpression of the named gene
Resource: http://www.ncbi.nlm.nih.gov/geo/

Up-regulated or higher (439):
Ndufb5, Ppif, Anxa5, Crip1, Dap, Txn1, Sap18b, Rps12, Ppargc1a, Ubac1, Psmd14, Mrpl20, Fhod3, Adam9, Ldha, Paics, Msn, Tmbim1, Rack1, Popdc2, Pcolce, Rpl37a, Rps7, Myh7, Mrpl42,
Ifi27l2a, Lgals1, Rpl36a, Rpl36al, Tmem70, Actr3, Nkx2-5, Col4a2, Get3, Rpl3, Chmp2a, Dgat2, Selenok, Hk1, Tuba8, LOC630855, Rpl23a, Amfr, Rcan1, Romo1, Mt1, Dad1, Prkar1a, Rcan2, Mrps18a, Myot,
Rhoc, Obscn, Ly6a, Rplp1, Pdia3, Rpl34, Rpl17-ps10, Phb2, Ccdc142, Mlf2, Eif4a1, Timm8b, Myl6, Isca1, Aifm1, Hmgn2-ps1, Grpel1, Rplp2, Slc25a11, Malat1, Trp53inp2, Ndufc2, Cox8a, Slc25a13, Hexa,
Rpl10, Dstn, Cited2, Hk2, Psma2, Rac1, Lypd8l, Plpp3, Cbfb, Cnih1, Rbp1, Pygm, Snx3, Gm10269, Cst3, Atp1b3, Rpl7, Gstm5, C78339, Ndufa2, Pcbp1, Lrg1, Fdx1, Atp5mk, Cavin4,
Sparc, Arln, Lyz1, Vdac2, Tcp11l2, Hmgn1, Gpx3, Rpl37rt, Tmed2, Gm5805, Oaz1-ps, Plin3, Eif1, Ano10, Ndufs3, Ctsl, Clptm1l, Map1lc3b, Rpl36, Cpe, Eif4a2, Bnip3, Fstl1, Cfl1, Rbm38,
Nppa, Akirin1, Lyz2, Dbi, Ankrd1, Rpl22, Mcee, Tmem41a, Sult1a1, Grn, Igfbp7, Col15a1, Atp6v0c, Arpc3, Ppp1r14c, Pomp, Srp9, Mapkapk2, Aldh1a2, Mrpl4, Col6a2, Myl4, Arl6ip5, Rab11fip5, Phlda1,
Kank2, Anapc13, Rrad, Phyh, Bgn, Cct2, Rps27l, Apobec2, Ank, Cox6a1, Asb8, Serinc1, Vcl, Uqcr11, Lims2, Scn5a, Psenen, Egln1, Rpl27a, Coq10b, Gnpat, H2ac23, Cd81, LOC100504949, Kdg4,
Rps26, Serpinh1, Ran, Perp, Naca, Rheb, Hsbp1, Ginm1, Prdx3, Rpl35a, Erdr1x, Fuca2, Mrpl55, Lrrc58, Vim, Banf1, Col4a1, Rpl27, Tmem256, Ppib, Phpt1, Fhl1, Rps11, Tsc22d1, Kdelr1,
Ppia, Prdx2, Nebl, Prdx1, Fam98a, Cav1, Rasl11b, Timp1, 1200016E24RIK, S100a11, Mrps23, Naa20, Rps27rt, Eef1b2, Lcn2, Gm19579, Ap4s1, Slc16a1, Timm23, Rpl41, Ndufa12, Rpl15, Serpina3n, Gm3579, Rpl32,
Inpp5a, Psmc5, Rpl4, Rpl6, Mcrip2, Ier3, Rab5if, Ptms, Morf4l2, LOC100048552, Gm13363, P4hb, Rpl18, Immp1l, Serf2, Pdcd5, Flot1, Pdk4, Rnaset2a, Hbegf, Rpl8, Immt, Smdt1, Lrrc2, Herpud1,
Gdi2, Mmadhc, Ndufb6, Clu, Ifitm2, Lamtor3, Cox18, Cnbp, Psma4, Tex261, LOC100044627, Ifitm3, Ciao2b, Esr1, Rps3a1, Picalm, Mgp, Rab18, Atp1b1, Tecrl, Dynlrb1, Psma7, Tnfrsf12a, Rbm20, Adss1,
Ppp2r1a, Tcp1, Ndufa6, Rps18-ps6, Polr2l, Pigp, Higd2a, Acox1, Myadm, Pptc7, Mtch1, Irs1, Ampd3, Tprg1l, Psmc3, Gm12508, Iscu, Col5a2, Mat2a, Srp54a, Clip4, Tfpi, Postn, Tm9sf2, Psmb4,
Ranbp1, Nexn, Egr1, Mt2, Ybx3, Cap2, 3930401B19Rik, Rhoa, LOC100503055, Snrnp27, Rps16-ps2, Rpl11, Dmac1, Akr1a1, Fkbp1a, Wfs1, Sdhc, Col1a2, Fmc1, Pabpc4, Ddx3x, Lonp1, Ndrg4, Got1, H3f3a,
Mrfap1, Apoo, Mfap5, Tmem126a, Prnp, Capza2, E430024C06RIK, Meox1, Ppp1ca, Rbbp7, Mtx2, Htra1, Gpi1, Emc2, Bicc1, Rpl24, Sar1a, Sar1b, Gm9790, Arf1, Myl1, Egln3, Hacd1, Tmem50b, Alpk3,
Npm1, Arl2bp, Pcna, Gm10221, Naa38, Mypn, Rps21, Echs1, Psme1, Spcs3, Iqschfp, Pgam1, Ccdc80, Nedd4, Rabac1, Prpf8, Stat3, Slc25a5, 1110002E22Rik, S100a6, Pdhx, Rhoq, Ackr3, Col8a1, Ndufb4c,
Cd34, Rpl35, Prdx6, Hint1, Rps23, Cd9, Ltbp4, Lum, Rab7, Cyb5a, Rpl26, Csnk2b, Col6a1, Gm6788, Pmp22, Bhlhe40, Gbp10, Pdk2, Isca2, Eif3d, Art3, Psmb7, Cilp, Rab2a, 1200015M12Rik,
Hspb7, Psmb5, Ehd4, 2310061I04Rik, Psmd12, Lamp2, Ywhae, Ssr3, H2az1, Spcs1, Parm1, Col3a1, Rdx, Sem1, Gpx1, Hnrnpu, Dusp5, Eif3g, Gm10335, H3f5, Atp6v1f, Uqcrh, Col1a1, Pah, Timm17a,
Rplp0, Xirp1, Cops9, Hsd17b10, Elob, Rps14, Pfn1, Wbp2, F2r, Mgat4b, Arhgdia, Gabarap, Ss18l2

Down-regulated or lower (161):
Acaa2, Acadm, Acta1, Actb, Actc1, Actn2, Aldoa, Asb2, Atf5, Atp2a2, Atp5f1a, Atp5f1b, Atp5f1d, Atp5mc3, Atp5pb, Atp5pd, Atp5pf, B2m, BC094435, Bsg, Casq2, Cat, Cavin2, Ccng1, Cd74,
Ces1d, Chchd10, Chchd2, Ckm, Ckmt2, Cox4i1, Cox5a, Cox5b, Cox6a2, Cox6b1, Cox6c, Cox7a2, Crip2, Csrp3, Cyc1, Dbp, Dennd5a, Ech1, Eci1, Eef1a2, Ephx2, Ero1a, Etfa, Etfb, Fabp3,
Fabp4, Fam174b, Fbxo32, Fhl2, Fsd2, Fth1, Gapdh, Gatd3a, Glul, Gm13430, Gm16374, GM19558, Gm4076, Gm8225, Gsn, Gsta4, Gvin1, H2-Eb1, H2-K1, H2-L, Hadh, Hadha, Hba-a2, Hbb-b1, Hjv,
Hopx, Hrc, Hspb6, Idh2, Igtp, Lbh, Lclat1, Ldhb, Lmod2, LOC100503214, LOC100503721, LOC100505088, Lpl, Lrtm1, Map1lc3a, Mb, Mdh2, Mgll, Mybpc3, Myh6, Myl2, Myl3, Mylk4, Myo18a, Myom1,
Myoz2, Ndufa1, Ndufa13, Ndufb11, Ndufb7, Ndufb9, Ndufs5, Ndufs8, Ndufv1, Nfe2l1, Oaz1, Pde4dip, Pebp1, Pfkm, Pgam2, Pgm5, Pik3r1, Pink1, Pkm, Pln, Ppara, Prpf19, Tns1, Rasl10b, Retreg1,
Rgs5, Rhob, Rhobtb1, Rpl31-ps17, Rpl39-ps1, Cd36, Sdha, Sdhb, Selenop, Slc25a3, Slc25a34, Slc25a4, Sparcl1, Srgn, Srl, Strip2, Tacc2, Tcap, Tfb2m, Tgtp1, Tnnc1, Tnni3, Tnnt2, Tpm1, Tpt1,
Trim63, Ttn, Tuba1b, Tuba4a, Uba52, Uqcrc1, Uqcrc2, Uqcrfs1, Vegfb, Wnk1, Zbtb16
